Organism: Homo sapiens
Source: Harmonizome dataset Tahoe Therapeutics Tahoe 100M Perturbation Atlas
Set type: drug perturbation
Association: gene-drug perturbation associations by differential expression of gene following drug perturbation
Measurement: gene expression by RNA-seq

Increased expression (100):
HSPA5, FTH1, SERPINE1, ANXA2, FTL, TXNRD1, HSP90B1, IGFBP3, PDIA3, NAV2, ERBIN, KLF7, VEGFC, SEMA3C, HUWE1, MAP1B, ATP13A3, PLOD2, PTPRG, ASAP1, CALR, ABCA1, VGLL3, BCAR3, CENPP,
STARD13, MAP4, DCBLD2, MKI67, UGGT2, AHNAK, SH3RF1, IQGAP1, LDHA, NSD2, SYNE2, ELL2, B4GALT5, LIMA1, COL4A2, PALM2AKAP2, ZFAND3, STC2, FLNB, SPTAN1, PRKDC, ATP2B1, OGA, NEDD4L, IMMP2L,
PTPRJ, UBA6, PICALM, PCLO, RBM39, HNRNPH1, MECOM, TANC2, UBE2H, CAMTA1, TPD52, CDH2, HIPK2, HIF1A, FHIT, PTPN1, EPS8, SDCBP, BASP1, LHFPL2, FNDC3B, STAU1, PTK2, GMDS, PCBP2,
CEP250, FER, KPNA4, KLF12, ARHGAP29, ANKRD28, RND3, HDLBP, ZFP36L1, CORO1C, DYNC1H1, DST, ATXN1, SRPK2, TMOD3, YBX1, KRT8, JMJD1C, USP3, INTS6, KIF13A, CDC42BPA, MT1X, MYH9, PUM1

Decreased expression (100):
ABI3BP, NDRG1, NALF1, FN1, PHACTR1, HLA-B, ZNF841, TMSB4X, ZNF432, POTEF, MT2A, ACTG1, AKAP12, F3, EXT1, SLC12A8, SEMA5A, RPS2, CUL4B, IGFBP5, ADARB1, FSTL1, DTNA, LOC112694756, SAMD12,
TPM1, NAP1L1, SNX14, RBM25, SET, GAPDH, CCND1, ERRFI1, CENPF, PGK1, HSP90AB1, ABL1, SIPA1L3, CALM2, LIMCH1, SENP5, RPS6, RHOBTB3, ACER3, RPL37, FLNA, RPL26, ASXL1, PTPRF, ASPH,
MCL1, OSMR, NAV1, CAST, AFAP1, ADM, WDR45B, CASK, TMF1, GNAS, SULF1, RPL37A, RPS27A, RPS12, ANGPTL4, POSTN, BOD1L1, LYPD6B, GOLT1B, HIVEP3, HLA-E, SLC25A37, BTG1, TUBB4B, POMP,
CCDC80, TBC1D23, MTHFD1L, RPL7, HMGA1, ZXDC, IL1RAP, RBMS3, CLTC, RSF1, MTPN, ASPM, NOP58, CAP1, SBF2, CAPZB, ITPR1, VCL, CCNL1, MINDY2, STC1, ANO6, SEC22B, ITGB1, SMARCC1

Set: Lipoic acid_J82
Lipoic acid perturbation in J82 cell line (Tahoe Therapeutics)
